Set: MGRN1
Species: Homo sapiens
Database: Harmonizome dataset LINCS L1000 CMAP CRISPR Knockout Consensus Signatures
Description: mahogunin ring finger 1, E3 ubiquitin protein ligase. Mahogunin (MGRN1) is a C3HC4 RING-containing protein with E3 ubiquitin ligase activity in vitro.[supplied by OMIM, Apr 2004] (NCBI Entrez Gene Database, 23295)
Link: https://ncbi.nlm.nih.gov/gene/23295
Set type: gene perturbation
Association: gene-gene associations by differential expression of gene A following perturbation of gene B
Measurement: gene expression by L1000 assay

Increased expression (249):
SSBP2, CLU, PLAAT3, FTH1, PTGS2, G0S2, AMIGO2, H1-2, PTK2, ANPEP, NEAT1, PEG10, STC2, TOB1, KRT23, BICC1, SCGB2A1, NNMT, DKK1, SCGB1D2, CHIC2, SLC20A1, H2BC12, PLK2, DOCK9,
PITX3, PDLIM4, GNG11, VTCN1, IER5, ENTPD4, COMP, DYNLL1, GADD45A, DNAJA3, IL1R1, PRKAR2B, SOX9, UCP2, BASP1, CCNG2, RRS1, ARHGEF12, HMOX1, PMP22, SGK1, MTCL1, MRPS30, LY6E, LPAR1,
CPM, TIMP1, GAS6, EFNB2, MAEA, AZGP1, STK26, RHOBTB3, KRT19, RNASE1, HSPA1A, SKIC2, AKR1B1, DSP, MOK, FST, SGCE, NCDN, KRAS, SLC38A1, BRD4, CFH, ZBTB18, RND3, PLEC,
TPSAB1, EMP3, NBPF10, SDC4, GNA11, LRPAP1, ELF5, SCGB2A2, H2BC5, AMOTL2, TGFB1, ARL4A, TCL1A, SLC26A2, MIR22HG, MXRA7, GPAA1, GREM1, TAX1BP3, PIP, TXLNA, HAUS3, CHAC1, INHBB, CHI3L1,
AREG, PTK2B, BTBD3, PDGFRA, DDAH1, CDC20, TENT5A, PROM1, COL6A2, FOXD1, PFKFB3, SLC35D1, LMNA, AGAP1, NOTCH2, JMJD6, PFN2, TRPS1, REXO2, NPC1, TM4SF1, DUSP5, TPM1, TSPAN5, H2AC6,
MB, SOCS2, PPP3CA, TCTA, PTGDS, KLF13, PHACTR2, NDUFV1, GOLIM4, ENC1, TFRC, PAX5, ADCY9, PDGFC, ZNF331, ADIRF, UBE2S, AK1, TMEM70, CHST2, PLIN2, SNAI2, ARHGAP29, IGF1R, CXCL2,
CDK17, DDX3X, NOTCH2NLA, PLXND1, MYBL1, DCLK1, MAGEA3, NDP, ZNF586, ABHD3, RNF6, SLC2A6, PLTP, KLF2, MAP7, TYMS, TMSB15A, DEPTOR, DDX21, GOLGA8A, TYMP, NFATC3, SLC75A1, FNDC3B, PCSK6,
NR4A2, MYC, ENAH, F13A1, ASNS, MBL2, CTSD, TSPAN4, FIP1L1, EML3, CRISP3, RAB9A, PFDN2, IL6, XIC, IL11, WTAP, HK1, IGFBP6, TIMM22, AKAP8L, CD22, DNMT1, STK39, ZCCHC2,
HNRNPM, CLC, PUF60, RIN2, TUBB4B, CXCL8, ALDH7A1, DAB2, ACSL1, NT5E, WDR13, EFEMP1, STK25, SLC3A2, OFD1, CA12, HSD17B2, MYO6, UTP3, SIK1, BAG5, LAMB2, KIF13B, CD40, ATP2B1,
SLC31A2, IFI6, PRRC2C, PDPK1, ODC1, CLEC3B, PARP12, PSD3, TGFB1I1, PLAUR, RELB, CXCR5, ZNF91, TUBB6, PRKCSH, INHBA, PLCXD1, HMGN3, TUBA4A, ING2, CFD, TWIST1, DGKZ, CP

Decreased expression (250):
COG7, RPS4Y1, A2M, PAK1, S100A7, KRT13, MAL, KYNU, LGALS13, HOPX, PLN, SRC, S100P, LPAR6, SNX10, ITM2C, SCNN1A, ATP6V1D, AKR1B10, COPS7A, EIF1AY, SPARC, GLOD4, SELL, PI3,
LY6D, CARHSP1, TARBP1, CD200, STEAP1, INAVA, ARG2, NELL2, FABP7, ALDH1A2, SPARCL1, CAMK2N1, SPOCK2, LMOD1, HBB, KDM5D, SPON1, CES1, ST3GAL6, XPO7, PCSK1N, TSPAN7, EMP2, SORBS1, SVIL,
RARRES2, EAF2, WASHC4, CDH3, NPTX2, CASP1, TCEAL2, CASP10, CD93, SPRR3, EPHB2, GYPC, DES, ABCG2, FXYD6, ENO2, C7, RLN1, NEDD9, CCK, B4GALT6, TAF9B, ACTG2, DHRS3, MMP12,
PRUNE2, BCHE, MTMR11, KRT6A, ST6GAL1, CDC42, ACP3, CNN1, CSTB, CAPZB, CXCL12, CAND1, RNASE6, ADRA2A, CPE, ATG5, CSTA, CADPS2, RAD51AP1, RNF167, PITPNC1, RGS1, SLC35A5, PDE4B, CETN2,
TNFSF4, SLC2A5, CLNS1A, SPRR1B, PCSK1, FHL1, BEX1, GSTA4, ITGA4, CXADR, EXOC5, NME4, CD74, ESD, PHB2, RETREG1, PRKCA, PRKCQ, UQCRC2, CEACAM5, SOX11, CDK14, LCN2, SCGB1A1, DCTN4,
TRIB2, ITM2A, PDLIM3, LRP4, BCL11B, TSPAN6, IGSF1, SRSF1, RND1, ALDH3A1, IDH1, BPHL, NR0B1, KIFAP3, GPM6A, TNS1, KCNMB1, LTA4H, FGFR3, TRMT2B, NDRG4, ANXA6, CLIP1, JPT2, CD2,
SFTPA2, SLC2A4RG, NELL1, SORD, FXYD3, HLA-F-AS1, RMND1, CSPG5, CCL14, DCHS1, SKIC8, CCNA2, MUC4, CCND2, MYO1C, GASK1B, CEP15, BRCA1, DPYS, HYAL1, RADX, KLK13, MSMB, ANKS1B, DLGAP5,
GPR65, ABLIM1, ASCL1, NDUFA7, SEZ6L2, DLST, CNOT8, SDC1, LMO3, PAH, NKX2-2, PBX1, AGTPBP1, MEN1, MREG, ASH2L, SALL1, NIPSNAP1, NRN1, TMPRSS4, SCEL, PCTP, ACAT2, L1TD1, TFF1,
TGFBR2, BMAL2, WFDC1, MOXD1, COQ8A, NEK7, SV2A, KIF18A, ATRAID, CCL20, PRKAG1, LAMP3, NOX4, MARCKS, CCR2, RHCG, GTF2H2B, SELENOP, MAGT1, RHOT1, DUOX1, PGD, NR2F2, TFDP1, ENTPD1,
SPINK5, GNA13, RCBTB2, KCNN2, CEMIP, GATC, BBOX1, STON1, COL4A6, LAPTM5, PGAP1, ADPRM, SPRED2, IL1RAP, BCL11A, VAMP5, IL10RB, ATP10B, DPYSL3, ZNF277, LCP2, SCAMP1, AP1S2, PADI2, ARPC5
